Organism: Homo sapiens
Source: CM4AI KOLF21J CRISPRi Gene Perturbation Atlas, Harmonizome

Up-regulated genes (237):
AADACL3, AANAT, ACKR2, ADAM33, ADH1B, ADIPOQ, ADPGK, ADRA2A, AFTPH, AGO1, AGT, AHNAK2, AKAP3, AKR7A3, ALOX15B, AMT, ANGPT4, ANKS4B, AOC3, API5, AQP8, ARCN1, ARK2N, ASB12, ASB5,
ASPDH, ASTL, B3GALT2, B3GNT8, BABAM2, BEST3, BIN2, BIRC3, BTBD17, BTK, C10orf67, C19orf84, C1QTNF7, C6, C9, CABCOCO1, CCDC63, CCER2, CD160, CD226, CD68, CD80, CDH10, CDK12, CELF1,
CELSR3, CEP85, CFAP141, CFAP276, CHRNB3, CIMIP2C, CMPK2, CMSS1, COL9A2, CPA6, CRHBP, CTSS, CTXND1, CXCL1, CYP27B1, CYP7B1, DCST1, DHRS2, DOK7, DYNAP, EDN3, EMD, ETV7, F7, FAM151A,
FAM186A, FAM9C, FAU, FBXL8, FCER1G, FCMR, FLI1, FLT1, FPR2, FRA10AC1, FXYD2, GALR2, GATA2, GBA3, GDF10, GFI1B, GJD2, GOLGA6D, GPR61, GPRC5D, GPSM2, GRIA3, GRP, HDC, HMBOX1,
HNF4A, HSPB9, ICAM1, ICAM5, IDO2, IL13RA1, IL17D, INTS9, ITGB1, KASH5, KCNA7, KCNJ9, KIAA0513, KLK15, LPAR5, LRRD1, LRRIQ4, LRRN4, LYPLAL1, MAGED4, MBLAC1, MEIG1, MISP, MON1B, MORN5,
MRPS12, MST1R, MSX2, MYCBP, MYO1A, MYOCOS, MYPN, NANOS3, NBPF8, NEU4, NFE2, NLGN2, NOG, NOP10, NPIPB15, NXPH4, OIT3, OR2AJ1, OR52A5, OR5H2, OTOP2, OTUD6A, P2RY13, PANX3, PCDHGA11,
PCDHGB5, PCDHGC3, PDE6A, PGLYRP2, PIH1D2, PITX3, PIWIL3, PLA2G4D, PLAAT2, PNMA5, PNMA6E, PPDPFL, PRR23A, PRSS57, PYGO1, RAD54L2, RAMP1, RANBP3L, RELN, RFPL2, RIMBP2, RNASE4, RNASEL, RNF222, RPEL1,
SAMD7, SCN2B, SCN3B, SEC14L1, SH2D6, SIX1, SKOR2, SLC10A4, SLC17A8, SLC19A1, SLC2A7, SLC32A1, SLC35G6, SLC40A1, SLC5A4, SLC7A9, SLC9A4, SLCO2B1, SMIM43, SMPD1, SMS, SNX31, SPHKAP, SPNS2, STAP1,
STING1, STYK1, SUN3, TAS1R1, TAS2R41, TBC1D10A, TBXA2R, TCIRG1, TEX26, TF, TGM7, TM4SF1, TMCO1, TMEM71, TMEM88, TRIM15, TRPM1, TSPAN9, TTC9B, TTLL8, UCP3, UGT1A8, VSIG10L2, VWA3B, WASF3,
WDR53, WHAMM, XPNPEP2, ZAR1L, ZC2HC1B, ZFP36, ZNF518A, ZNF582, ZNF593OS, ZNF597, ZNF831, ZPLD1

Silenced gene: FAM181B
